# CPC019 PC3 24H-BRD-A94377914-10.0

Organism: Homo sapiens
Source: Enrichr library LINCS L1000 Chem Pert
Set type: genes differentially expressed after treatment with a drug or compound
Resource: https://clue.io/

Up-regulated or higher (60):
TCP11L1, VCAM1, DUSP22, PMEPA1, CHIC2, PIN1P1, ADARB1, AMDHD2, CD40, PSMG1, CCDC144A, SYTL2, TAF7L, FERMT2, DEFB1, HNRNPH3, SRCAP, APOE, HMGXB4, SEPTIN6, LEPR, EPAS1, NQO2, EFCAB11, GRN,
ATF1, CLEC4A, STK10, CEP85, GRK6, NOS3, NCK1, APBA1, MIR9-1HG, DST, GOLGA1, KAT2B, ACKR4, CEBPD, PBX1, PPP1R14D, ELSPBP1, PPP6R1, NEU2, NPM1, DKK3, GREM1, KRT31, CORO1A, HDAC6,
ELP4, DLX5, EIF1AX, ETV2, RENBP, CA4, ATP2B1, LHFPL6, BIN3-IT1, FRS2

Down-regulated or lower (70):
- CAPRIN2 (caprin family member 2)
- TSPAN4 (tetraspanin 4)
- CD79B (CD79b molecule)
- AKT1 (AKT serine/threonine kinase 1)
- UBE3B (ubiquitin protein ligase E3B)
- NIPSNAP1 (nipsnap homolog 1)
- ADRB2 (adrenoceptor beta 2)
- CBS (cystathionine beta-synthase)
- EED (embryonic ectoderm development)
- CDC16 (cell division cycle 16)
- OARD1 (O-acyl-ADP-ribose deacylase 1)
- CCT3 (chaperonin containing TCP1 subunit 3)
- CCDC81 (coiled-coil domain containing 81)
- TMEM242 (transmembrane protein 242)
- ALMS1 (ALMS1 centrosome and basal body associated protein)
- SATB1 (SATB homeobox 1)
- AASDHPPT (aminoadipate-semialdehyde dehydrogenase-phosphopantetheinyl transferase)
- HOXA5 (homeobox A5)
- CHD3 (chromodomain helicase DNA binding protein 3)
- BRCA2 (BRCA2 DNA repair associated)
- GABRR2 (gamma-aminobutyric acid type A receptor subunit rho2)
- SLC25A46 (solute carrier family 25 member 46)
- RBM15B (RNA binding motif protein 15B)
- C8A (complement C8 alpha chain)
- ATG4B (autophagy related 4B cysteine peptidase)
- ARHGAP25 (Rho GTPase activating protein 25)
- CNOT4 (CCR4-NOT transcription complex subunit 4)
- RAB21 (RAB21, member RAS oncogene family)
- STAT5B (signal transducer and activator of transcription 5B)
- BTBD3 (BTB domain containing 3)
- VPS72 (vacuolar protein sorting 72 homolog)
- TPD52L2 (TPD52 like 2)
- C2CD2 (C2 calcium dependent domain containing 2)
- ANKRD36BP2 (ankyrin repeat domain 36B pseudogene 2)
- DNASE1L1 (deoxyribonuclease 1 like 1)
- ABHD17A (abhydrolase domain containing 17A, depalmitoylase)
- HLA-DQB1 (major histocompatibility complex, class II, DQ beta 1)
- CDHR5 (cadherin related family member 5)
- CALCOCO1 (calcium binding and coiled-coil domain 1)
- CHRNA6 (cholinergic receptor nicotinic alpha 6 subunit)
- ADAMTS7 (ADAM metallopeptidase with thrombospondin type 1 motif 7)
- ARRB2 (arrestin beta 2)
- BZW1 (basic leucine zipper and W2 domains 1)
- IKBKB (inhibitor of nuclear factor kappa B kinase subunit beta)
- ATP7A (ATPase copper transporting alpha)
- DMAC2L (distal membrane arm assembly component 2 like)
- APOC4 (apolipoprotein C4)
- ZNF10 (zinc finger protein 10)
- ARAP2 (ArfGAP with RhoGAP domain, ankyrin repeat and PH domain 2)
- CRB1 (crumbs cell polarity complex component 1)
- TPM1 (tropomyosin 1)
- CHD9 (chromodomain helicase DNA binding protein 9)
- CEP68 (centrosomal protein 68)
- CES3 (carboxylesterase 3)
- ACTN4 (actinin alpha 4)
- ATP2A3 (ATPase sarcoplasmic/endoplasmic reticulum Ca2+ transporting 3)
- OR10J1 (olfactory receptor family 10 subfamily J member 1)
- CDV3 (CDV3 homolog)
- COA1 (cytochrome c oxidase assembly factor 1)
- DAXX (death domain associated protein)
- METRN (meteorin, glial cell differentiation regulator)
- GAS2 (growth arrest specific 2)
- CACNG2 (calcium voltage-gated channel auxiliary subunit gamma 2)
- DUSP3 (dual specificity phosphatase 3)
- EIF2B2 (eukaryotic translation initiation factor 2B subunit beta)
- AMH (anti-Mullerian hormone)
- ADAM12 (ADAM metallopeptidase domain 12)
- TRIB1 (tribbles pseudokinase 1)
- TP53BP2 (tumor protein p53 binding protein 2)
- DDOST (dolichyl-diphosphooligosaccharide--protein glycosyltransferase non-catalytic subunit)
